# ZNF324B

Organism: Homo sapiens
Source: CM4AI KOLF21J CRISPRi Gene Perturbation Atlas, Harmonizome

Up-regulated genes (184):
HRCT1, CYP2E1, RNF183, DMBX1, TAS2R60, NPR3, CD59, OR8J3, CYP8B1, SPDYE11, PKIG, U2SURP, SLC22A16, BGN, NYX, LDLRAP1, DPYSL2, MYPN, ANKRD16, PRKAG1, MYL12A, HSPA8, LGSN, STPG3, PADI1,
GPRC5D, BDKRB1, KRT23, SLC16A6, MARK1, BHLHE41, SPAG8, BTAF1, CYP2D6, HK3, CSAG1, LRRC31, GDF6, PCDHGA7, SPINK4, LIPK, NEU4, ANKRD20A1, GFRA4, CHRFAM7A, CARNS1, ZNF681, MAPT, C1orf162, OR4D9,
COA7, CHRNG, ZNF436, OR56A4, HAPSTR2, GALNTL5, MARCHF9, SLC22A24, GABRA6, CHRNA1, DNAI7, CES4A, CD276, FAM81A, BIRC3, CFHR5, FCAR, CLBA1, ZNF683, CXCR5, UNC13C, CKM, MYOG, RAB39B, FGFBP1,
FANCE, TMC8, CABS1, KCNK9, PSAPL1, UMAD1, NR5A1, C2CD4A, MT1H, S100A2, RSPO1, FRRS1, GPR34, PTP4A1, SMIM17, EBI3, GID4, SPINK9, ALDH3A1, SCPPPQ1, SIDT1, PRSS21, ASCL1, SLC18A3, NGLY1,
GRIA2, KRT80, NR1H4, GEMIN4, DLX2, DYNC1I2, C8orf33, EEF1A1, ELOVL3, EMP1, TAS2R50, GLIPR1L2, CLRN1, DNAJC5B, IL4I1, SERPINA6, SLC2A2, MUC17, HNF1A, MTNR1B, ARL4C, C9, ERVFRD-1, CALML5, ASIC3,
CD33, MLN, POTEE, PCDHA1, ETV2, SMIM35, TMPRSS3, CPSF4L, RLBP1, WEE2, NT5DC4, ZNF770, PDIA2, CTAG2, SP6, GREM1, ADGB, TMPRSS12, TMEM207, INSIG2, LY6H, ANXA8, OIT3, GFM2, PRPF18,
CHRNA10, CCN6, SLC6A20, ZNF366, ACTG1, CACNA1S, GPR33, SLCO2B1, NPHS2, AKR1C2, DYNLT4, SYCP2, G3BP2, POU4F3, STYXL2, NUDT18, FRYL, ALPK2, IL13, PLEKHG7, OOSP4A, LVRN, HECW2, NECTIN4, IAPP,
UBA7, ZNF831, MEOX1, ADGRF1, TLE1, TBX10, GJB1, MALRD1, OCM2
